GPR107 knockdown 96h HT29
Homo sapiens, Enrichr library L1000 Kinase and GPCR Perturbations

Set type: genes differentially expressed after knockdown, knockout, mutation or overexpression of the named gene
Resource: https://clue.io/

Up-regulated or higher (300):
ZNF770, PRDM2, C3orf18, HEPH, KIAA0087, VSX1, COX6A2, SEC14L1, SLC2A9, ZMYM5, C14ORF56, H2BC3, SLC25A42, CHCHD7, UPF1, PDCD1, RPL14, OR7C1, SYT5, RALGPS1, BTN2A2, KIN, PSMB10, XCR1, HEXA-AS1,
BTBD7, F10, PLCH1, EXTL3, NELFCD, SNX29P2, RPAP3, GRIA3, PRKCH, UBOX5, MED27, FIP1L1, SULT1B1, SCNN1D, KCNC3, GRIN1, DNAJC16, ATP11A, PAX8, JAK3, PKLR, TRMT1, ATP6V0E1, LRRC37A4P, AOAH,
NMUR1, PNMT, YIPF3, DMAC2L, EN2, RALGDS, PVR, MAU2, CCT3, CDK4, TTLL5, DGKE, LINC01711, IMPG2, CPQ, CLEC1A, HRC, CABP1, E2F2, NKX6-1, CNDP2, ESR2, MBD4, ZGPAT, H2AC15,
PRM2, IRS4, TLR6, CCPG1, ART4, IFNA10, NPHP1, EIF1AX, HOXB8, CHRNA4, MAD2L1BP, MLL4, PITX2, TNRC6B, AMPD2, RNFT2, EPHA3, PIK3C2A, SCRT1, CEACAM5, DNAJB2, CD7, ETV3, ZNF571, TLL2,
IFNA2, TRMT61A, ZBTB18, ST6GAL1, MMP14, INSRR, C22orf46P, EIF1, GNG10, TRAF3, ITGAM, HES2, IPPK, MAG, SMG5, AAK1, EIF3H, SPATA6L, DGKQ, ANKRD2, C3AR1, PCDHB3, H4C13, WASHC3, KCTD17,
IL2, LOC100134713, ATF7, FUT5, H4C6, ABHD6, NEUROG2, BRF1, DDX28, RGR, IL21R, H2BC13, PCDHGA11, MIR622, ZNF771, OSGIN1, FOXD3, PDE6D, COL2A1, HDHD3, ADRB3, FXN, MYC, LAMTOR5, SPOUT1,
EFCAB6, ATP6V1G2, SLC17A9, ATP6V1G1, TUB, CCAR2, ASTN1, MAP2K2, PDE11A, ARF6, GNL2, CLUL1, GYPE, PAX7, HABP4, SNAP25, ATP2B3, SSX1, TLR8, DUSP9, HEYL, FOXB1, TAC3, KLHL22, MYH15,
HRH2, PPARD, PLD2, RYR2, KRT37, DRICH1, ABAT, ARHGAP24, XYLB, SECTM1, CRACDL, GREB1L, IGH, MRGBP, PAX3, GZMM, ZNF224, PRDM1, MYF6, TSPAN9, MAGT1, CYP3A43, PAPPA2, EIF3M, SNAP23,
NT5M, BAGE, ACOX2, NMRK2, WWP2, PDHX, NPIPB3, RGS10, SLC48A1, RDH8, FOXN1, MTHFR, FBRS, PCDHA10, EBNA1BP2, RARS2, CYB5R1, AGL, KCNIP1, EGR1, KCNH1, FAM215A, SERPINA5, MAGEC3, ARHGAP35,
TNFRSF10D, SALL1, EIF4EBP1, RIPK2, NFYA, PTPRS, MTFR1, LPAL2, HS6ST1, CSNK1G1, POMP, CNGA3, MTNR1B, CNOT9, H4C7, MIP, ATG10, LFNG, MVP, TNR, ZCCHC14, CDK20, ACRV1, PPARA, SLC33A1,
NPY1R, CABP2, DRD4, TAOK2, ELK1, PARL, ANXA9, EEA1, FAM182B, PES1, RNGTT, DMWD, TRIP12, ZNF592, ARID4A, MIA2, BAZ2B, PTGDS, IL22, ZKSCAN1, UNC93A, HOXD12, CNPY4, SSR2, TEF,
GARNL3, RBBP9, PCDH1, ATXN2L, COL16A1, SUCLG1, PIGQ, IFI44, H2BC14, CXCR6, MYH7B, TRPC2, SIK3, ITFG2, HNRNPC, CHMP6, AANAT, WBP4, TBX10, H3-4, SERPINB13, NPC1, POLH, SFPQ, FLJ11710

Down-regulated or lower (300):
A4GNT, AASS, ABCB4, ABCC8, ACIN1, ADAMTSL4, ADCYAP1, ADD2, AGK, AHCYL1, ANKRD26, ANP32A, APBA1, APH1A, APOBEC3C, APP, AQP8, ARHGAP1, ARHGAP44, ARHGEF18, ARID3B, ARK2N, ASF1B, ATF7IP2, ATP7A,
BANF1, BEST2, BFSP1, BNC2, BTD, BTNL2, BTNL8, C1orf159, CAB39L, CACFD1, CACNA1F, CADM3, CALML5, CAP1, CAV3, CCDC51, CCDC7, CCDC9, CCNB1, CCNB2, CD209, CDC50A, CDC7, CDX4, CELF1,
CENPM, CEP104, CEP162, CEP41, CFTR, CHP2, CINP, CLN3, CLXN, CMC4, CNTLN, COA7, COLQ, CORO1B, CORO2A, COX10, CPLANE1, CSNK2A1, CSTF2, CTDNEP1, CYP39A1, DENND4B, DENND6B, DLX4, DNAH6,
DPYSL2, DSC3, DTX2P1-UPK3BP1-PMS2P11, DUSP3, DZANK1, EBAG9, ECHDC3, EDA, EFCC1, EIF2B5, EPN3, ERBB2, ERCC6L, FBXO41, FEN1, FLRT1, FOXN3-AS2, FRMD1, FSTL4, GABRB2, GATA2, GDAP2, GDF9, GINS4, GJD2,
GLT8D2, GMPR2, GMPS, GNAI3, GNG13, GPR132, GPR20, GPR52, GPRASP1, GPRASP3, GRIP1, GRM8, GTF2H2B, GUK1, H1-2, H4C5, HCK, HCN2, HDC, HEXIM1, HLF, HNRNPA0, HNRNPU, HOXC11, HOXC5,
HSD17B14, IBA57, IFNGR2, IGHM, IGL, IGSF9B, IL10RB, IL11RA, IL36A, IRF1, ITGAE, ITPA, KCNN1, KCTD2, KIF11, KRT6A, LAP3, LGALS14, LMCD1, LMNB1, LOC92249, LRRC40, LSM12, LSM6, LY96,
LZTR1, MAB21L4, MANBA, MAP1LC3C, MAPK8IP1, MCUB, MCUR1, MECP2, METTL18, MIIP, MIS18A, MLN, MRPS34, MSI1, MTMR3, MYL4, MZB1, NAT2, NCK2, NDST2, NECAP1, NEK1, NFIB, NIPAL2, NKAPD1,
NMT2, NOL6, NPTXR, NRL, NRXN1, NSL1, NTN1, NUDT11, NUP160, NUP85, NUP88, NXF3, NXPE4, OR1F2P, OR7E19P, OSBP, OTOR, OTUD7B, OVGP1, P2RY1, PACC1, PACSIN3, PADI4, PAK2, PCBP1,
PDE6G, PDIA4, PECAM1, PHF20, PHF21A, PILRB, PMP22, PNISR, POLE, POM121L2, POU5F1P4, PPP2R5D, PPP6C, PRKCE, PRKG2, PRPH2, PRY, PSMB5, PTGES2, PTP4A2, PTTG3P, RAD9A, RALGAPB, RASSF7, RBM4,
RBM4B, RBPJL, RECK, RFC5, RHBDD3, RIC3, RIMS3, RNF216, RPL37, RPLP0, RPS23, RPS4X, RPS6, RPS6KA1, SCAF11, SENP5, SERINC3, SETD1A, SETD4, SFI1, SIRT3, SLC17A5, SLC35F2, SLC36A1, SLC6A15,
SLC9A2, SMIM7, SNRNP27, SORL1, SOX2, SPATA20, SPECC1L, SREK1IP1, SSTR4, SUPT3H, TAGLN2, TBCE, TCEAL4, TCP11, TERF2, TES, TIA1, TLN2, TMCO1, TMEM115, TMEM127, TMEM238L, TMPRSS5, TNFAIP2, TNFSF14,
TRAPPC14, TRIM27, TRPM2, TRPM6, TSGA10, TSPO2, UBASH3A, UBE2L3, UBE2W, VAV1, VIPR1, WDR70, WNT6, YWHAB, ZDHHC3, ZFYVE9, ZMYM4, ZNF133, ZNF202, ZNF3, ZNF302, ZNF446, ZSCAN26, ZSCAN32, ZZEF1
